# CPC006 PC3 24H-bx-795-10.0

Organism: Homo sapiens
Source: Enrichr library LINCS L1000 Chem Pert
Set type: genes differentially expressed after treatment with a drug or compound
Resource: https://clue.io/

Up-regulated or higher (193):
AAK1, ABHD2, ADCY1, ADCYAP1, ADH5, ADM, AHNAK, AIRIM, AK2, AKAP13, AKR1C1, AKR1C2, AKR1C3, AKT1, AKTIP, ALDH1L1, AMHR2, ANK2, AOX1, APEH, APOE, AQP1, ARHGAP19, ARHGAP35, ARHGEF3,
ARID5B, ARMC6, ART1, ASCL1, ASCL3, ASMT, ATF1, ATF4, ATG9A, ATP2B1, ATP6V0B, ATP6V0C, ATXN10, ATXN2L, AURKA, B4GALT4, BCL10, BCL2L13, BEX4, BICD2, BLK, C5, CALM1, CAPN6, CARMIL1,
CASKIN2, CASP10, CAV2, CBX4, CCDC106, CCDC144A, CCL5, CCND1, CDC42EP1, CDKN2D, CDY1, CEP164, CEP72, CEP83, CFH, CHMP1B, CHRNG, CLCNKB, CLDN7, CLDND1, CLEC10A, CLN5, CNOT1, CNPPD1, CNPY2,
COMMD4, COPS6, CREB3L1, CRK, CRTC1, CRTC3, CRY2, CRYGB, CRYZ, CSF2, CTAGE11P, CTNNAL1, CYP2R1, DHRS7, DIPK2B, DLEC1, DNAI2, DNAJA2, DNMT3L, DNTTIP2, DPM2, DPT, DSP, DST, DTWD1,
DUSP22, DUT, EHD1, EHMT1, EI24, EIF1AX, EIF4B, ELK4, EMC7, EPB41L3, EPRS1, ERBB2, ESR1, ETV2, F11R, FASTKD2, FBXO9, FBXW10B, FERMT2, FGF8, FMO2, FUBP1, FZD3, GATA1, GINS2,
GLO1, GNL3L, GPATCH8, GPER1, GRK6, GRM4, GRM5, GTF2H2B, HEXB, HFE, HNF4A, HNRNPH2, HNRNPH3, HNRNPM, HOXA11, HOXB8, IFNA2, IGF2R, IGFALS, IKZF4, INTS3, ITGB3, JPT2, KCNJ12, KRT5,
LIMCH1, LINC03124, LMO4, MLN, MTCL1, NFATC3, NNT, NOP14-AS1, NOS3, NOSIP, NPEPL1, NR2F6, NUDT7, NVL, OR2B2, PAF1, PDE4DIP, PHKB, PMPCA, PPARG, PPIG, PTPRF, RAD50, RAP1GAP, RETREG2,
RHPN1-AS1, RNGTT, RSU1, SDHAF3, SMARCA4, SMYD3, SPAG7, ST3GAL6, SUB1, SYK, TAF1A, TG, TP53, UGDH, WIPF2, WSB1, ZWILCH, ZWINT

Down-regulated or lower (106):
ITGB3, CNGB3, MTERF3, PEX11A, ACTR5, CDC16, CDC14A, DSCC1, ATP8B4, LMX1B, H1-1, DPY19L2P2, EED, ARRB2, NENF, CHAF1B, DEGS1, DAXX, COX5B, ASTN1, COA1, ARHGAP25, CCNF, ADAM5, TOR1A,
ANKLE2, LPCAT4, ARSL, HGFAC, ZNF862, DNPH1, MICALL1, CD86, ACRV1, CHD7, MBNL1, PTPN21, COL11A2, GIP, TRIM2, GPX7, CNOT4, KIFBP, NOTCH1, ARL1, TNIP1, CIAO3, CDH4, FRAT2, SLC5A6,
BCL2L1, PRKACA, OR10J1, NRSN2, CALML4, BCL2, CPNE6, TERF2IP, GRAMD4, CDC42EP3, STAT5B, KXD1, H2AC6, AAK1, BATF, RFC2, EXOSC4, GTF2H5, KNOP1, C6orf47, ATP6V0E1, GABRG2, ALAD, CDC23, COX6A1,
NUMA1, ANKHD1, GNRHR, COASY, GUCY1A2, ANKRD13C-DT, ANXA5, SLC37A4, P4HTM, GFI1B, KHDC4, NRAS, FASTKD1, ANO10, LHX1, ALOX12B, CPOX, CDH18, FOLH1, GMPR2, ALOX12, IKBKE, GABPB1, CHRNA4, CCT6B,
ARFIP1, CDADC1, ADGRA2, EIF4EBP1, EGFL6, H2AC4
